Organism: Homo sapiens
Source: Enrichr library LINCS L1000 Chem Pert
Set type: genes differentially expressed after treatment with a drug or compound
Resource: https://clue.io/

Up-regulated or higher (42):
ADH5 AKIRIN2-AS1 ASRGL1 BATF BBLN BNC2 C5 CALD1 CASKIN2 CASP6 CBLL1 CCDC144A CDC14B CDHR1 CHRND CIZ1 CLN3 CLPX CLTA CRB1 DLGAP1 DSG2 EBP ENPP1 ERBIN
ESR1 ETV2 GAPDH GHR GMNN KANSL1L NAXD NOTCH1 NPAS2 NPRL3 PLS1 POLD4 RNPS1 RRN3 SLC38A6 SPP1 XK

Down-regulated or lower (19):
- ADCK2 (aarF domain containing kinase 2)
- FAM120A (family with sequence similarity 120 member A)
- KNOP1 (lysine rich nucleolar protein 1)
- ERG (ETS transcription factor ERG)
- GP9 (glycoprotein IX platelet)
- FAT1 (FAT atypical cadherin 1)
- DICER1 (dicer 1, ribonuclease III)
- CBX8 (chromobox 8)
- CBLB (Cbl proto-oncogene B)
- JMJD6 (jumonji domain containing 6, arginine demethylase and lysine hydroxylase)
- GNPDA1 (glucosamine-6-phosphate deaminase 1)
- GMIP (GEM interacting protein)
- CPA2 (carboxypeptidase A2)
- ELF5 (E74 like ETS transcription factor 5)
- ASGR1 (asialoglycoprotein receptor 1)
- ACOX1 (acyl-CoA oxidase 1)
- ATXN2L (ataxin 2 like)
- ADAM28 (ADAM metallopeptidase domain 28)
- IARS2 (isoleucyl-tRNA synthetase 2, mitochondrial)

Set: CPC005 HT29 24H-e6 berbamine-10.0
